Set: 24hr dexamethasone
Species: Rattus norvegicus
Database: Enrichr library TG GATES 2020
Set type: genes differentially expressed in rat or human cells and tissues after a compound
Resource: https://toxico.nibiohn.go.jp/english/

Genes (1301):
6430548M08Rikl, Aass, Abca5, Abca8a, Abcb10, Abcb11, Abcb1a, Abcb9, Abcg8, Abhd2, Abhd3, Abi2, Abi3bp, Acaca, Acat2, Dap, Acer2, Ackr4, Acly, Acmsd, Aco2, Acot13, Acp3, Acp5, Acsf2,
Acsl1, Acsl3, Acsm1, Acsm2, Actn1, Acyp2, Adam6, Adamts7, Adamts9, Adamtsl2, Adar, Adck5, Add3, Adgre1, Adgrf5, Adgrg2, Adh1c, Adh4, Adh7, Adipor2, Adk, Aff1, Aff4, Ago1, Agpat3,
Agtpbp1, Agxt, Ahcy, Aif1, Aig1, AK3L2-PS, Akip1, Akr1b1, Akr1d1, Akr7a3, Alas1, Aldh18a1, Aldh1a1, Aldh1a7, Aldh1b1, Als2cl, Amacr, Anapc2, Ang, Angptl2, Ankh, Ano6, Anxa2, Anxa3, Dao,
Aopep, Aox1, Ap1s2, Aplnr, Apoa2, Apoa4, Apol7b-ps1, Apol9a, Aqp8, Aqp9, Por, Arhgap1, Arhgap11a, Arhgap15, Arhgap30, Arhgap9, Arhgdib, Arhgef26, Arhgef28, Arl6, Arl8b, Arpc1b, Arrb2, Arsb, Art2b,
As3mt, Asf1b, Asgr2, Asns, Aspm, Atf4, Atf5, Atosa, Atp1b1, Atp23, Atp2a3, Atp2b2, Atp6v0e1, Atp8a1, Aurka, Aurkb, Avpr1a, Awat1, Axl, B4galnt1, B4galt1, Bag3, Bag4, Bank1, Bbox1,
Bbs9, Bche, Bckdhb, Bckdk, Bcl2l11, Bcl6b, Bdh1, Bet1l, Bex3, Bin2, Birc5, Bkgd, Blm, Bltp1, Blvra, Bmf, Bmp4, Bmp6, Bnip3, Bpgm, Bub1, Bub1b, C18h18orf32, C1h11orf24, C1h19orf12,
C1qa, C1qb, C1qc, C1rl, C1S1, C2h1orf162, C4bpb, C5l1, C8b, Ca3, Ca8, Cacnb2, Cadps2, Camk2d, Capg, Capn9, Carhsp1, Cask, Cav2, Cavin3, Cblc, Ccdc80, Ccl21, Ccl24, Ccl5,
Ccl6, Ccn2, Ccn3, Ccna2, Ccnb1, Ccnb2, Ccnd1, Ccnd2, Ccnf, Ccng2, Ccni, Cd163, Cd200r1, Cd276, Cd300c2, Cd37, Cd38, Cd4, Cd53, Cd5l, Cd68, Cd74, Cd83, Cd8a, Cdc20,
Cdca2, Cdca3, Cdca5l1, Cdca8, Cdh11, Cdkn2c, Cdkn2d, Cdkn3, Cdt1, Ceacam1, Cela1, Cemip, Cenpf, Cenpk, Cenpl, Cenpn, Cenpt, Cenpw, Cep152, Cep95, Cept1, Cert1, Ces1c, Ces1e, Cfd,
Cfhr4, Cgref1, Chac2, Chaf1a, Chchd6, Chd7, Chic1, Ckb, Chn2, Chpt1, Cidea, Ciita, Cimap1b, Cipc, Cirbp, Cited4, Cks2, Cldn14, Cldn25, Cldn3, Clec4a1, Clec4a2, Clec4a3, Clec4f, Clec9a,
Clic1, Clip2, Cln5, Cltb, Clybl, Cmbl, Cmip, Cmtm3, Cndp2, Cnn3, Cnot6, Cnot6l, Coch, Col14a1, Col1a2, Col3a1, Col4a1, Col4a3, Col5a2, Col6a3, Colec11, Commd6, Coq10a, Coq10b, Coq8a,
Coro1a, Cotl1, Cpa3, Cpn1, Cpne8, Cpq, Crat, Crebzf, Crem, Crip1, Crip2, Crispld2, Crot, Cryl1, Crym, Csad, Csgalnact1, Csrp1, Ctla2a, Ctsa, Ctsc, Ctse, Ctsz, Cxcl12, Cxxc1,
Cyb5b, Cyb5r3, Cyba, Cyc1, Cyfip2, Cyp1a1, Cyp1a2, Cyp26a1, Cyp2a2, Cyp2c23, Cyp2d4, Cyp2t1, Cyp3a18, Cyp3a23-3a1, Cyp3a9, Cyp4a3, Cyp4a8, Cyp4f6, Cyp51, Cyria, Dab1, Dab2, Dapk1, Dbr1, Dbt,
Ddc, Ddhd1, Ddx60, Degs1, Dek, Depdc1, Depdc1b, Dgkd, Dhdds, Dhx32, Diaph3, Dipk1c, Dipk2a, Dlgap5, Dmpk, Dnajc12, Dnajc9, Uox, Dnase2b, Dnm1l, Dnph1, Dock10, Dph5, Dpp6, Dpt, Dpy19l3,
Dpysl2, Dscc1, Dsn1, Dtx3l, Dusp1, Dut, DYNLT1A, Eaf2, Ebpl, Ece1, Ech1, Eci1, Ect2, Edem1, Eeig2, Eepd1, Efna1, Efna5, Ehhadh, Eif1-ps3, Eif2ak2, Eif4e3, Eif4ebp3, Elapor1, Elf1,
Ell2, Eloa, Elovl2, Elovl3, Elovl5, Elovl6, Emilin1, Emp3, Entpd4, Entpd5, Epha2, Ephx1, Esco2, Esm1, Espl1, Esr1, Esrrg, Etfrf1, Ethe1, Etv6, Evi2b, Evl, Ext1, Ezh2, Fabp12,
Fabp2, Fabp3, Fabp4, Fabp7, Fads1, Fads2, Fads3, Fahd2a, Fam110c, Fam167b, Fam222a, Fancb, Fasn, Faxdc2, Fbln5, Fbxl17l1, Fbxo27, Fbxo33, Fbxo46, Fbxo5, Fcer1g, Fcgr1a, Fcmr, Fcna, Fcrla,
Fdx2, Fem1c, Fer1l5, Fermt2, Fermt3, Fga, Fgd2, Fgf21, Fggy, Fgl2, Fgr, Fkbp11, Fkbp5, Flad1, Flii, Flna, Fmo2, Fmo3, Fmo5, Fn3k, Folr2, Foxa1, Foxh1, Foxk2, Foxred1,
Fpgt, Frk, Fstl1, Ftcd, Fundc1, Fut4, Fxyd1, Fxyd5, Fyb1, Fyn, G0s2, G6pc2, Galc, Gale, Gas2l3, Gas6, Gask1b, Gatm, Gbgt1, Gbp7, Gclc, Gclm, Gcnt1, Gcnt2, Gcsam,
Gde1, Gemin8, Gfm1, Gfra3, Ggta1, Ghitm, Ghrhr, Ghrl, Gins4, Glipr1, Glt1d1, Glt8d1, Glyatl2, GM13377, GM14744, Gm2a, GM44505, GM4961, Gmfg, Gna14, Gnai2, Gngt2, Gnpat, Golm1, Golt1a,
Got1, Gpam, Gpd1l, Gpr108, Gpr137b, Gpr146, Gpr68, Gprasp2, Gprc5c, Gpsm3, Gpt, Gpt2, Gpx1, Greb1l, Grem2, Grhpr, Grn, Gsta1, Gsta3, Gsta4, Gstm7, Gstp3, Gstt1, Gstt2, Gucd1,
Gucy1b2, Gucy2c, Gys2, Gzma, H1f0, H2ax, H2az1, H6pd, Hacd1, Hacd2, Hacl1, Hat1, Haus4, Hck, Hcls1, Hcst, Hdac2, Heatr4, Heca, Helz2, Hexim1, Hgd, Hibch, Hltf, Hmcn1,
Hmmr, Hnrnpa0, Hnrnpd, Hnrnpdl, Hnrnpll, Hnrnpr, Hpcal1, Hpgd, Hpgds, Hsd11b2, Hsd17b12, Hsd17b2, Hsd17b6, Hsd17b7, Hspa1a, Hspa4l, Hspb1, Hycc2, Hyls1, Icam2, Id1, Idh1, Idh2, Idh3g, Idi1,
Ifi44, Ifitm1, Ifnar2, IGF1SL2, Igfals, Igfbp3, IGHM, Igll2, Igsf10, Ihh, Il13ra2, Il1r1, Il1rap, Il2rb, Il2rg, Il33, Il7r, Ilf2, INF2Q, Inhbe, Inmt, Inpp4b, Inpp5d, Ints6, Iqgap1,
Iqgap3, Irak1, Irak3, Irf2bp2, Irf9, Irs3, Irx1, Isg15, Islr, Itga7, Itgal, Itgb2, Itih2, Itpr1, Itprid2, Itsn2, Ivd, Jchain, Kgd4, Kif11, Kif18b, Kif20a, Kif20b, Kif21a, Kif22,
Kif23, Kifc1, Klc4, Klf10, Klf13, Klhdc7a, Klhdc8a, Klhl2, Klhl6, Klkb1, Klrd1, Kmo, Kng2, Knstrn, Krt10, Krt79, Laptm5, Lasp1, Lbhd2, Lcmt1, Lcn2, Lcp1, Ldb3, Cdk1, Ldhb,
Ldhd, Lect2, Lenep, Leng1, Lgals3, Lgals9, Lgalsl, Lgmn, Lgsn, Lhfpl2, Lig1, Lilra5, Lima1, Limd2, Lims1, Lims2, Lin7a, Lipa, Lman1, Lmnb1, Lmo2, LOC100909491, LOC100911627, LOC102550824, LOC102551211,
LOC102554026, LOC501038, Loxl2, Lpin1, Lpl, Lrat, Lrrc20, Lrrc51, Lrrc8c, Lrrfip1, Lsp1, Lst1, Ltbp1, Ly86, Ly96, Lyrm1, Macrod1, Mad2l1, Mad2l1bp, Mad2l2, Maged1, Magi3, Manba, Manea, Map2k6,
Map4k4, Map7, Mapk9, Mapre2, Marcks, Mbnl2, Mcee, Mcf2l, MCHM2, Mcm10, Mcm3, Mcm4, Mcm5, Mcm6, Mcm7, Mcpt1, Mcrip2, Mdh1, Me1, Me2, Mecr, Med7, Mef2c, Mest, Mgam,
Mgat2, Mib2, Mical2, Mid1ip1, Mif, Miga2, Mitd1, Mki67, Mknk2, Mkrn1, Mlxipl, Mmachc, Mme, Mmp14, Mmp16, Mmp2, Mmrn1, Mms22l, Mospd3, Mrc1, Mrpl20, Mrpl47, Mrpl49, Mrpl50, Ms4a6a,
Msn, Mtch2, Mtmr7, Mtor, Mtss1, Mvk, Mx2, Mxd3, Mybl1, Myc, Myd88, Myl9, Mylip, Myo1b, Myo1f, Myo5a, Myo6, Myom1, Myorg, Naaa, Nadk2, Nap1l1, Napsa, Nat8, Nat8f4,
NAT8F6, Ncapg2, Ncaph, Nceh1, Nckap1l, Ndc1, Ndrg2, Ndst1, Ndufa5, Ndufaf4, Ndufs1, Ndufv2, Ndufv3, Nectin2, Nectin3, Negr1, Neto2, Neu2, Nfam1, Nfatc2, Nfix, Nhsl3, Nif3l1, Nit2, Nkiras1,
Nnmt, Nomo1, Npc2, Npl, Nr0b2, Nr1d1, Nr1i2, Nrep, Nrg1, Nrg4, Nrip1, Nrp1, Nrp2, Nrros, Nsd3, Nt5dc1, Nt5e, Ntmt1, Ntrk1, Nuf2, Numb, Nupr1, Nusap1, Oas1a, Oaz2,
Ocln, Odad4, Odc1, Ogdh, Ogfrl1, Olfml3, Olr59, Opa3, Omd, Orm1, Osbpl11, Osbpl3, Otub2, Oxct1, P2ry14, Pald1, Palmd, Pank3, Papss2, Paqr9, Parp2, Pawr, Pbk, Pcca, Pcdh18, Pced1b,
Pclaf, Pcna, Pcsk5, Pcsk6, Pdcd4, Pde4b, Pde4dip, Pdhb, Pdhx, Pdia5, Pdk1, Pdk4, Pdlim1, Pdp2, Pea15, Pecr, Pet100, Pex11a, Pex19, Pfkfb1, Pfkl, Pgghg, Pggt1b, Pgrmc2, Phlda3,
Phldb2, Phospho2, Pik3c2g, Pira2, Piwil2, Pkdcc, Pklr, Pla2g12a, Pla2g2d, Pla2g4a, Plaat3, Plau, Plcxd2, Pld4, Plek, Plekha6, Plekhb1, Plin3, Plk1, Plk2, Plk4, Pls3, Pltp, Plvap, Plxnb1,
Pmm1, Pnpla8, Pola1, Pole, Poteml2, Pou6f1, Ppcs, Ppdpf, Ppl, Ppm1k, Ppm1l, Ppp1r18, Ppp1r21, Ppp1r27, Ppp1r9b, Ppp2r1b, Ppp2r5a, Prc1, Preb, Prf1, Prim2, Prkaa2, Prkar2a, Prkcb, Prkcz,
Prps2, Prpsap1, Prss23, Prss32, Prune2, Prxl2a, Prxl2b, Psat1, Psip1, Psma7, Psmb3, Psmd14, Psme4, Pspc1, Psph, Tep1, Ptgds, Ptger3, Ptgr1, Ptgr2, Ptgs1, Ptms, Ptpn12, Ptpn18, Ptpn21,
Ptpn3, Ptprc, Ptprm, Ptpro, Ptprr, Ptrh2, Pttg1, Pus3, Pxdn, Pxylp1, Pycard, Pygb, Rab11fip5, Rab21, Rab27a, Rab32, Rabgap1l, Rabl3, Rac2, Racgap1, Ralgps2, Ranbp10, Raph1, Rarres1, Rasgef1b,
Rasgrp2, Rasgrp3, Rasl10a, Rassf4, Rbfa, Rbl1, Rbm15, Rbm5, Rbms3, Rbp7, Rbx1, Rcsd1, Rdh11, Rdh5, Rdx, Reep4, Reep6, Reln, Retreg1, Rexo4, Rfc3, RGD1559600, Rgs10, Rgs2, Rgs5,
Ripk1, Ripply1, Rnase4, Rnaseh2c, Rnasel, Rnd3, Rnf125, Rnf126, Rnf141, Rpa3, Rprm, RPS4L, Rrm1, Rrs1, RT1-Ba, RT1-Da, RT1-Db1, RT1-S3, Rtn3, Rtp4, Rwdd3, Rybp, S100a11, Sack1d, Sash1,
Sash3, Sat2, Saxo6, Sccpdh, Scly, Sdr39u1, Sec22a, Selenop, Sema4a, Sephs2, Serpina6, Serpina7, Serpinb9, Serpine2, Sgcb, Sgf29, Sgms1, Sgo1, Sgpl1, Sh2b2, Sh3bgrl3, Sh3kbp1, Sh3yl1, Shcbp1, Shisa3,
Shld2, Shroom1, Siglecf, Sigmar1, Sirpa, Ska1, Skp1, Slain2, Slc12a3, Slc13a2, Slc13a4, Slc13a5, Slc15a3, Slc16a6, Slc17a1, Slc17a2, Slc17a3, Slc17a4, Rfc1, Slc19a2, Slc22a8, Slc25a23, Slc25a24, Slc25a29, Slc25a32,
Slc25a36, Slc25a4, Slc25a51l1, Slc26a1, Slc2a5, Slc30a1, Slc31a1, Slc34a2, Slc35c2, Slc37a4, Slc38a3, Slc39a14, Slc39a4, Ca1, Slc41a3, Slc43a2, Slc5a11, Slc6a9, Slc7a7, Slc7a8, Slc8a1, Slc8b1, Slco1a4, Smagp, Smc2,
Smc4, Smim1, SMS-PS, Smtn, Snrnp25, Snx11, Snx21, Snx5, Sod3, Sord, Sox4, Sox7, Spag5, Spc24, Spc25, Spmip11, Spon2, Spsb1, Sptbn2, Sqle, Sri, Srsf1, Ssu72, Ssx2ip, St3gal6,
Stab1, Stab2, Stac3, Steap3, Stil, Stk10, Stn1, Styxl1, Sulf2, Sult1a1, Sult1c2a, Sult1c3, Sult1e1, Sult2a6, Sult2b1, SUPT3, Susd2, Svip, Sybu, Syncrip, Syne1, Synpo, Sys1, Tacc1, Tacc3,
Tagln2, Taldo1, Tango2, Tars3, Tasor2, Tatdn2, Tax1bp1, Tbc1d10c, Tbc1d31, Tbkbp1, Tbl1x, Tceal1, Tcf19, Tdo2, Tenm3, Tent5a, Tfec, Tfrc, Tgfb1, Tgfbi, Tgif1, Tgoln2, Them7, Thop1, Thrsp,
Thumpd1, Cd7, Tifab, Timm10b, Timp3, Tinagl1, Tiparp, Tk1, Tkfc, Tkt, Tlcd1, Tlr2, Tlr8, Tm6sf1, Tmem150c, Tmem164, Tmem184c, Tmem38b, Tmem50b, Tmem97, Tmpo, Tmsb4x, Tnfaip2, Tnfaip8l2, Tnfaip8l3,
Tnfrsf12a, Tnfrsf14, Tnfrsf9, Tnnc2, Tnxb, Top2a, Tor1b, Tor4a, Tp53inp1, Tprn, Tpst1, Traf4, Trak1, TRBV29, Trib3, Trim37, Trim59, Trip6, Tsc22d1, Tsku, Tspan13, Tspan3, Tspan31, Tspan7, Tspo,
Tstd3, Ttc28, Ttc7b, Ttc8, Ttk, Ttyh3, Tubb5, Tubb6, Tvp23a, Twnk, Tyrobp, Uap1l1, Ubash3b, Ubd, Ube2b, Ube2c, Ube2l6, Ube2t, Ube4a, Ube4b, Ubn1, Ubxn2a, Ucp2, Ufd1, Ugp2,
Ugt2a1, Ugt2b1, Ugt2b34, Ugt2b34l1, Uhrf1, Ulk1, Ulk2, Umps, Unc119, Unc93b1, Usp18, Usp2, Usp46, Vamp7, Vasp, Vav1, Vcpip1, Veph1, Vill, Vim, Vopp1, Vps33a, Vrk1, Wasl, Wdfy4,
Wdpcp, WDR20RT, Wee1, Wfdc1, Wfdc3, Wipf1, Wtap, Xcl1, Xiap, Xpnpep2, Xpot, Xrcc1, Zap70, Zeb2, Zfand2a, Zfp189, Zfp367, Zfp672, Zfp710, Zfp90, Zng1a, Znrf2, Zswim6, Zwilch
